Gene list: CPC017 A375 6H-gr 127935 hydrochloride-10.0
Species: Homo sapiens
Database: Enrichr library LINCS L1000 Chem Pert
Set type: genes differentially expressed after treatment with a drug or compound
Resource: https://clue.io/

Up-regulated or higher (51):
- CDK10 (cyclin dependent kinase 10)
- GRID2 (glutamate ionotropic receptor delta type subunit 2)
- MEIS3P1 (Meis homeobox 3 pseudogene 1)
- MAP2K2 (mitogen-activated protein kinase kinase 2)
- HSD17B11 (hydroxysteroid 17-beta dehydrogenase 11)
- SNCA (synuclein alpha)
- UBQLN2 (ubiquilin 2)
- DENND5B (DENN domain containing 5B)
- MTMR7 (myotubularin related protein 7)
- COPS8 (COP9 signalosome subunit 8)
- UBE2C (ubiquitin conjugating enzyme E2 C)
- PTK2B (protein tyrosine kinase 2 beta)
- AKR1A1 (aldo-keto reductase family 1 member A1)
- GMFB (glia maturation factor beta)
- GYS1 (glycogen synthase 1)
- REX1BD (required for excision 1-B domain containing)
- DOCK6 (dedicator of cytokinesis 6)
- EPOR (erythropoietin receptor)
- INF2 (inverted formin 2)
- IL27RA (interleukin 27 receptor subunit alpha)
- CTBP2 (C-terminal binding protein 2)
- ACTL7A (actin like 7A)
- ADH5 (alcohol dehydrogenase 5 (class III), chi polypeptide)
- ARIH1 (ariadne RBR E3 ubiquitin protein ligase 1)
- CNOT8 (CCR4-NOT transcription complex subunit 8)
- NCR3 (natural cytotoxicity triggering receptor 3)
- SMNDC1 (survival motor neuron domain containing 1)
- DKK3 (dickkopf Wnt signaling pathway inhibitor 3)
- ASRGL1 (asparaginase and isoaspartyl peptidase 1)
- PTPN22 (protein tyrosine phosphatase non-receptor type 22)
- OR10J1 (olfactory receptor family 10 subfamily J member 1)
- NOS2 (nitric oxide synthase 2)
- EDEM3 (ER degradation enhancing alpha-mannosidase like protein 3)
- AP2S1 (adaptor related protein complex 2 subunit sigma 1)
- GULP1 (GULP PTB domain containing engulfment adaptor 1)
- NOTCH2 (notch receptor 2)
- PAX8 (paired box 8)
- TSPAN6 (tetraspanin 6)
- TG (thyroglobulin)
- GDI2 (GDP dissociation inhibitor 2)
- TCF3 (transcription factor 3)
- ACKR4 (atypical chemokine receptor 4)
- RBM15B (RNA binding motif protein 15B)
- ADCY2 (adenylate cyclase 2)
- TOR1AIP1 (torsin 1A interacting protein 1)
- CDHR1 (cadherin related family member 1)
- CROCC (ciliary rootlet coiled-coil, rootletin)
- DMWD (DM1 locus, WD repeat containing)
- CCL18 (C-C motif chemokine ligand 18)
- DECR2 (2,4-dienoyl-CoA reductase 2)
- MTMR1 (myotubularin related protein 1)

Down-regulated or lower (27):
- AMDHD2 (amidohydrolase domain containing 2)
- PRDX6 (peroxiredoxin 6)
- CASKIN2 (CASK interacting protein 2)
- EML3 (EMAP like 3)
- HFE (homeostatic iron regulator)
- ZNF232 (zinc finger protein 232)
- FRZB (frizzled related protein)
- OXCT1 (3-oxoacid CoA-transferase 1)
- CIB2 (calcium and integrin binding family member 2)
- HRH4 (histamine receptor H4)
- CENPC (centromere protein C)
- COPZ2 (coat protein complex I subunit zeta 2)
- GOLGA2 (golgin A2)
- SNHG20 (small nucleolar RNA host gene 20)
- HADHA (hydroxyacyl-CoA dehydrogenase trifunctional multienzyme complex subunit alpha)
- HSPH1 (heat shock protein family H (Hsp110) member 1)
- CHIC2 (cysteine rich hydrophobic domain 2)
- GATD3 (glutamine amidotransferase class 1 domain containing 3)
- EHD2 (EH domain containing 2)
- RABGAP1L (RAB GTPase activating protein 1 like)
- ATG12 (autophagy related 12)
- STAMBP (STAM binding protein)
- SRPRB (SRP receptor subunit beta)
- EP300 (EP300 lysine acetyltransferase)
- CD55 (CD55 molecule (Cromer blood group))
- MELK (maternal embryonic leucine zipper kinase)
- EGFR (epidermal growth factor receptor)
